Gene list: Examining Serotonergic Neuron Ipscs GSE117910 1
Species: Homo sapiens
Database: Enrichr library RNAseq Automatic GEO Signatures Human
Study: GSE117910
Set type: genes differentially expressed between conditions of a GEO RNA-seq study

Up-regulated or higher (250):
HIVEP3, TBC1D12, NEFL, ZKSCAN1, PRKAR2B, ANK2, MYO5A, MYT1L, DPYSL2, MAB21L1, CAMK2B, KIF5A, RBFOX2, SORBS2, RCAN1, MAP6, CNIH2, STMN2, EEF1A2, FAM110B, NCS1, SLC16A14, SEPTIN3, AKAP9, TAOK3,
SLIT1, RAB6B, RTN1, PSD, IDS, LPL, NAPB, ATL1, GABRG3, DCX, MRAS, EVL, SRGAP1, ARPP21, MEGF9, CRIP2, AGAP1, LSAMP, SOX4, APC, TMSB10, DISP2, MTSS1, IRGQ, ALDH5A1,
TERF2IP, CDK5R1, SEPTIN5, EBF1, GNAO1, GPHN, NSD3, KCND3, LRRTM2, XPR1, ERBB4, KIDINS220, NDFIP1, FXYD6, NEXMIF, MYCBP2, ARHGEF12, FNIP2, NCAM1, RNF150, ELAVL2, DACH2, NBEA, CRMP1, ATP9A,
PKIA, DIP2C, SMAP2, PIK3R3, CYFIP2, FAIM2, CNRIP1, LHX1, ABAT, FUT9, TRIM9, PNMA2, KBTBD6, KIF21B, ZBTB20, STS, PLCXD2, GDI1, SMIM18, PAK3, BSCL2, PPP2R5B, SLC1A2, SLC4A10, SPAG9,
ANKS1B, NFASC, OPCML, KALRN, TRIM2, CLASP2, RNF157, CELF3, TET2, REEP1, SYP, NMNAT2, NSG2, TSPAN7, STXBP1, SNCA, LONRF2, WDR47, GPM6A, PDIK1L, CTNND2, JPH4, CNR1, LIX1L, BEX1,
ANK3, TLCD3B, NECAP1, ARHGAP21, ACVR2A, GRIN2B, CSRNP3, RIPOR1, RUFY3, UNC79, MAP2, BIVM, LSM11, EFR3B, MAP1B, MYT1, CERS6, PAK5, MARCHF6, MAPK8IP2, DAAM1, ZMYND11, TMEM178B, NAV3, STX1B,
APBA1, SNAP25, NAP1L5, ARL10, TTC3, TUBB4A, SARM1, ABLIM1, KLF12, MLLT11, DNAJC6, KLHDC10, GAP43, GRIK3, PHACTR3, ST8SIA1, REV3L, BACE1, VPS26B, MAP1A, GNG3, KIAA1549L, ADGRB3, MTURN, RAB3C,
GUCY1A2, PRKACB, PPFIA2, AFF3, MAPT, SHC3, NDRG4, DOCK4, SRGAP3, AKAP6, NREP, SYT1, SMIM13, NCAN, SLC8A3, FBXL17, RP3-403A15.5, AKR1C2, NOVA2, DIRAS2, CPEB3, ZNF536, SERINC1, SYBU, CPEB4,
KIF1B, ATAT1, PGM2L1, LRP1B, GNG2, SYT4, CEP170, BACH2, NSG1, RAB3A, INA, ATP6V1G2, DENND5B, PDE4D, TANC2, ELAVL3, HSPA12A, NCOA6, RUNX1T1, ATP2B3, KIAA0408, SETBP1, KIF3A, CHD3, GSTM3,
SNAP91, AFAP1, CLCN4, FRRS1L, PAG1, RUNDC3A, STX12, PIK3R1, LYST, DLG4, SLC4A8, KIF21A, PTPRO, SPOCK1, APPBP2, KIF3C, CELF5, CLVS2, DOC2B, SCN2A, VAMP2, ATP6V0E2, SYNJ1, GRIA1, KIF5C

Down-regulated or lower (250):
AASS, ACAA2, ACOXL, ACP5, ACTC1, ADRA2B, AIF1L, ALPK3, ALPL, ANKS6, ANO9, AP1M2, APOBEC3D, ARAP1, ARHGAP8, ARHGEF16, ARHGEF19, ARID3A, ARPC1B, BAIAP2L1, BCAM, BCL2L12, BSPRY, C3, C6orf132,
CAPG, CAPN12, CAVIN3, CBLC, CCDC150, CCNJL, CD177, CD19, CD40, CDA, CDC20, CDCA4, CDCA7L, CDH1, CDH3, CDK18, CDYL, CEBPZ, CGN, CHAF1A, CHP2, CLDN4, CLDN7, CNN2P4, COL13A1,
COL9A3, CRB3, CRIPTO, CRYBG2, CRYGEP, CTD-2537I9.19, CTSC, CTSZ, CYB5R2, CYP11A1, CYP2S1, CYP4F22, DAZL, DDX11, DMKN, DNMT3B, DPEP3, DPPA2, DPPA4, DRC11, DSP, ECEL1P2, EIF3B, ELF3, EPCAM,
EPHB4, EPHX3, ERBB3, ESRP1, ESRP2, F11R, FAM167B, FBXO2, FGF2, FGFR2, FOXA3, FOXH1, FRAT2, FXYD5, FZD5, FZD7, GFPT2, GJA1, GPR160, GPR176, GRB7, GRHL2, GRTP1, HACL1, HDAC1,
HES3, HEYL, HHLA1, HLA-C, HMGA1, HPN, HPS3, HSPA12B, HTATIP2, IDO1, IMPA2, IMPDH2, KCTD14, KLK8, KRT19, KRT8, L1TD1, LAD1, LAMA5, LARGE2, LARP7, LHX8, LITAF, LLGL2, LRRC15,
LRRK1, LSR, LUZP1, MACC1, MAT1A, MCM3, MCM5, MCM7, MFGE8, MRGPRF, MTMR9LP, MYO19, MYO1E, NAP1L6P, NASP, NR6A1, NT5DC1, NUDT16L2P, OLFML3, OPLAH, OR2A20P, OTOG, OVOL2, PADI3, PAPLN,
PHETA2, PIF1, PIK3R5, PIM1, PIWIL2, PKN3, PLBD1, PLCB2, PLCB3, PLEKHG6, PMEL, PODXL, POLD1, POU5F1, PPP1R3B, PRDM14, PRIM1, PROCR, PRR15, PRSS16, PRSS45P, PRSS8, PTBP1, PTPN6, PVALB,
PYCARD, RAB34, RARG, RBBP8NL, RBPMS, RBPMS2, RGL3, RHOD, RNF135, ROR1, RP11-640N20.6, RP11-872D17.8, S100A14, S100A4, SACK1B, SACK1H, SCGB3A2, SCNN1A, SELENOV, SEMA3G, SERPINB1, SFRP1, SH2D2A, SLC16A1, SLC2A3,
SLC39A1, SLC44A4, SMARCD2, SMIM24, SMPDL3B, SNX5, SPINK1, SPINT1, SPMIP5, SSC4D, STAT6, SYNE4, TACSTD2, TCF3, TCF7L1, TCL1B, TEAD2, TENT5B, TERF1, TESK2, TGIF2, TJP2, TJP3, TMC6, TMEM125,
TMEM92, TPM2, TRBC2, TRIM71, TRIP10, TRPV4, TUBA1C, TULP1, UACA, UGP2, UGT3A1, UGT3A2, UNG, USH1C, USP28, VAMP8, VASP, VIL1, VRTN, WFDC2, XKR8, ZFP42, ZNF544, ZNF587B, ZSCAN10
